AB-90-NH82_0.1uM
Homo sapiens, Harmonizome dataset NIBR DRUG-seq U2OS MoA Box Gene Expression Profiles

Dose=0.1uM, Small Conductance SK(Ca) 2.3 (SK3, SKCa3, hKCa3) Channel Activators;Intermediate Conductance K(Ca) 3.1 (IKCa1;Gardos channel, SK41, IK1) Channel Activators;Small Conductance SK(Ca) 2.1 (SK1, SKCa1) Channel Activators;Small Conductance SK(Ca) 2.2 (SK2, SKCa2) Channel Activators targeting KCNN1, KCNN2, KCNN3 (Novartis, 11637204)

Link: https://pubchem.ncbi.nlm.nih.gov/compound/11637204
Set type: drug perturbation
Association: gene-drug perturbation associations by differential expression of gene following drug perturbation
Measurement: gene expression by RNA-seq

Increased expression (3):
- PSMC5 (proteasome 26S subunit, ATPase 5)
- CCT7 (chaperonin containing TCP1 subunit 7)
- RPS16 (ribosomal protein S16)

Decreased expression (1):
ZNF740
